Silenced gene: TCERG1
Species: Homo sapiens
Database: CM4AI KOLF21J CRISPRi Gene Perturbation Atlas, Harmonizome

Up-regulated genes (297):
ABI1, ACP7, ACTA2, ACVRL1, ADAM18, ADAM33, ADAT3, ADNP2, ADRA2B, AGPAT4, AKAP3, AKR1E2, ALG10B, ALKAL1, AP3M2, APLN, APOBEC3H, AQP4, ARNT2, ASB2, ASCL3, ATM, ATP5PF, AXDND1, B3GALT6,
B9D1, BBS9, BGLAP, BMP8B, BRINP3, BST2, C16orf86, C19orf73, C1orf210, C2, C22orf15, C22orf31, C6orf163, CA3, CACNB2, CALCRL, CASS4, CCDC15, CCDC81, CCR6, CD163, CD226, CD27, CD300A, CD5,
CDC42BPG, CDH18, CERT1, CFAP52, CFAP70, CHRDL2, CHST3, CLDN15, CNTN3, CNTNAP1, COL7A1, CRB2, CRHR1, CRLF2, CRYAB, CSMD3, CTRB1, CYGB, DIO1, DNAAF1, DNAAF19, DOC2B, DRC10, DUSP19, E2F4,
ECRG4, EEF1A2, EGR2, EIF3D, ELAPOR1, ELFN1, ELL2, EPHA3, FABP6, FAM131B, FAM163B, FAM24B, FAT2, FBP2, FGF14, FGFBP2, FMN2, FRS3, FSHR, GABBR2, GADD45B, GALNS, GALNT5, GCM2, GDNF,
GHRHR, GPR153, GPR157, GPR18, GPRIN3, GRIN3B, GTF2A1L, GTF3C2, H2AZ1, H2BC3, H4C11, HAPLN2, HCRTR2, HNMT, HNRNPH3, HRG, HS2ST1, HTR1E, HTR6, IFITM3, IFT27, IGFBP6, IGFBP7, IL17D, IL4I1,
IL5, IL6, INKA1, INPP5J, INSYN2B, IQCF3, ITIH4, IZUMO3, JAKMIP1, KBTBD12, KCNF1, KCNJ3, KCNK7, KLF1, KLHL6, KRABD1, KRT18, LAT, LDHAL6A, LENG9, LHX8, LILRB3, LIPH, LRRC3, LRRC55,
LRRC61, LST1, LURAP1L, MAFF, MAMLD1, MARCHF10, MEIG1, MESP2, MIEF2, MLANA, MMRN2, MRFAP1L1, MROH6, MS4A15, MSANTD1, MTHFD2, MUC13, MUC16, MUC4, MYL5, MYLK4, MYOM3, NADK, NANOS1, NCR3LG1,
NELL1, NEURL1, NFKBIE, NKX3-1, NLRP10, NMD3, NOXA1, NPHS1, NPTX2, NRGN, NRP2, NTPCR, NUPR1, NUTM2D, OCSTAMP, OR8D4, OVGP1, P2RX1, PACC1, PATL2, PCDHB12, PCDHB16, PDCL2, PDE1B, PDE1C,
PDZD9, PF4, PLIN1, PLIN5, PLK3, PPP1R3E, PRDM6, PRDX4, PRELP, PRICKLE3, PROB1, PSAT1, PSD2, PSPN, PTCH2, PTGDS, PTPRQ, PYGO1, RAD21L1, RAMACL, RAP1GDS1, REC114, RFXANK, RGN, RHOD,
RIBC1, RNF128, RNF39, RUMY3, RUNDC3A, RWDD3, S1PR3, SAR1B, SCIMP, SCPPPQ1, SDCBP2, SEC14L6, SEMA3G, SEPTIN4, SESTD1, SF3B5, SHISA8, SIRPA, SIX2, SKIDA1, SLC12A8, SLC14A1, SLC34A2, SLC35C1, SLC36A2,
SLC5A11, SMC1B, SMIM17, SMIM24, SMYD2, SNUPN, SNX22, SRRM5, STON2, SULT1A3, SVEP1, TAF15, TAFA3, THBS4, TLR3, TMEM176B, TMEM215, TNFAIP3, TNKS, TRIM23, TRIM72, TRPC7, TSEN15, TSHZ1, TTPA,
UFSP1, VCPIP1, VENTX, VILL, VPS9D1, VSTM2L, VWA7, WDFY3, XIAP, XKRX, YEATS2, ZBBX, ZBP1, ZMYM1, ZNF175, ZNF302, ZNF311, ZNF491, ZNF524, ZNF57, ZNF841, ZNF865
